Ppargc1b Hypomorphic Mutation mouse GSE6210 sample 1191
Mus musculus, Enrichr library Gene Perturbations from GEO

Study: GSE6210
Set type: genes differentially expressed after knockdown, knockout, mutation or overexpression of the named gene
Resource: http://www.ncbi.nlm.nih.gov/geo/

Up-regulated or higher (319):
Ndufb7, Ndufb2, Hao1, Ndufs6, Apoc3, Ndufb8, Gm5805, Tomm20, Dct, Rpl19, Ndufa1, Rps25, Atp5pf, S100a10, Dmac1, Rpl27, Ccdc142, Atp5mk, Atp5pd, Rpl37rt, Rpl12, Uqcc2, Ssr3, Bnip3, Akr1c6,
Etfb, Ppia, Gm12481, Rpl24, Thrsp, Dynlt3, Tmem147, Rpl9, Rps27a, Chchd2, Slc22a1, Apoc2, Rpl7, Mbl1, Ndufb10, Serpina4-ps1, Serp1, Rnase4, Hbb-b1, Phyh, Rpl17-ps10, Pet100, Tmem208, Nit2, Gcsh,
Ndufa8, LOC100503721, Rps21, Serpina10, Blvrb, Rplp2, Txn1, Rps11, Cycs, Cyp2c29, H3f3a, Akr1c13, Rcl1, Pebp1, Ciao2a, AW112010, Prdx5, Tmed2, Sec61g, Rpl13, Srp14, Rpl39-ps1, Fdx1, Tmem14c, Ndufa6,
Gpx4, Dnajc15, Comt, Atp5f1e, Mien1, Hsd3b7, Rarres2, Spcs1, Atp6v1g1, Eif3i, Atp5pb, Tma7, Gm10268, Rpl11, Jtb, C8g, Chchd1, Psmb4, Rtraf, Pex7, Psmb5, Tmsb4x, Adh4, Cox7a2, Tmem126a,
Leap2, Eif4a2, Glyat, Tbca, Cox5a, Ugt2b35, Rpl7a, Pcbd1, Ftl2-ps, Sult1d1, Snhg8, Rpl27a, Rnaset2b, Apoc4, Sult2a8, Uqcr11, Urah, Micos13, Inmt, Psma2, Tomm5, Rps3, Rpl5, Ccl9, Dbi,
Gm9790, Mpc2, Ccdc107, Cyp7b1, Pomp, Oaz1, Rack1, Ino80, Rpl22, Ndufv2, Rpl23a, Eef1b2, Rab9, Rpl10a, Rpl31-ps17, Ndufa7, Morf4l1-ps1, Ndufb11, Lamtor5, Idi1, Slirp, Ddt, Cyp2c70, Aadac, Hebp1,
0610005C13Rik, Snrpe, Tmem256, Sdhaf4, Cstb, Ppib, Rplp0, Nme2, Naxe, Cd302, Rps14, Rpl15, Rps7, Rps8, Akr1c14, Cmbl, Ndufb5, Rps17, Oaz1-ps, Hba-a1, Ctsh, Wfdc21, Hspe1, Ugp2, Psma6,
Tpt1, Lect2, Gm5526, Mpc1, Psmb7, Rps23, Rpl13a, Slc10a2, Hsd11b1, Pgrmc1, Cox4i1, Romo1, Cox6b1, Hamp, Uqcrh, Hagh, Sar1b, Rpl26, Rpl6, Hsd3b5, Tmem50a, Rpl3, Qdpr, Rpl41, H2bc13,
Bckdhb, Rps28, Cfhr1, Rps20, Nrep, Psma5, Gm10335, Pdcd6, Mup10, Rpl36al, Rpl36a, Rpl14, Echs1, Nat8f1, Ero1a, Ndufb4c, Vamp8, Rps27rt, Psma7, Cyb5a, Mrpl14, Bri3, Gm12191, Ndufb6, Atp5me, Gm16409,
Rps27l, Gchfr, AI195470, Rps24, Cox19, Coxfa4, Apcs, Timm10, Rpl31-ps12, Rps10, Orm1, LOC630855, Uqcrc2, Atp5po, Rpl38, Rps15, Rpl37a, H2az1, Rps16-ps2, Gsta3, Gstz1, H2bc4, Rbm7, Selenok, Rps12,
Slc22a30, Gm10221, Gm6402, Psma4, Naca, Atp5mf, Psmb6, Atp5mc3, Rpl18, Arl1, H3f5, LOC100504949, Rps6-ps4, Rpl36, Rpl35, Rps15a, Commd3, Uqcrb, Rpl10, Hax1, Cnih1, H2ac18, Nop10, Ran, Fabp2,
Skp1, Rpsa, Uqcr10, Rps18, Swi5, Rps9, Rps3a1, Prdx1, Sptssa, Hint1, Clec2d, Grpel1, Rps5, Selenof, Rpl17, Nudt7, Gm10269, Cops9, Ifi27, Timm23, Selenow, Ndufb3, Amacr, Ndufc2, Hprt1,
Rpl22l1, Ndufb9, Fau, Immp1l, Psmd14, Rps19, Rida, Rps18-ps6, Ndufv3, Cox6c, Atp5mj, Psma3, A430005L14Rik, Nnmt, Rpl34, Ptpmt1, Ang, Rpl32

Down-regulated or lower (281):
Psap, Slc25a13, Gm8225, Hsp90ab1, Slc38a4, Tkfc, Saraf, Hsd17b4, Abhd14b, Cyp7a1, Gjb2, Igfals, Eno1b, Cyb5r3, Got1, Ugt1a10, Ugdh, Plg, Plpp3, Cyp2d10, Slc29a1, Saa4, Cyp4f15, Hal, Grn,
Gstm1, Sardh, Trf, Ahcy, Prodh, Pipox, Lipc, Herpud1, Cideb, Agxt, Itih2, Ftl1, Serpina6, B2m, Bsg, Slc25a1, St3gal5, Gpt2, Serpina3m, Acox1, Hsp90b1, Pck1, Slc27a2, Ces2a, Glul,
Slc47a1, Itih3, Cyp4v3, Slc25a47, Vdac1, Chchd10, Fdps, Hc, Cd81, H2-Q10, Cyp4a10, Cyp8b1, C2, Hmgcs2, Cbs, Ppara, H2-K1, Ndufv1, Atp5f1d, Fmo1, Igf1, Aldh1l1, Rpl4, Gapdh, Pdk2,
Bhmt, Lrg1, Igfbp2, Cyp1a2, Cfi, Acsm1, Aldob, Aldh4a1, Mttp, Gls2, Tmem205, Serpina3n, Cyp2d22, Itih1, Serpinf2, Gabarapl1, Pcbp1, Angptl3, Gm10293, Uba52, Hpn, Abcb4, Afm, Asl, Ptprf,
Acox2, H6pd, Aldh8a1, Fetub, Vcp, Apoa1, Ephx1, Decr2, Lcat, Ptms, Msmo1, Cyp2e1, Cyp4f14, Gc, Aplp2, Ethe1, Bdh1, Aspg, Actb, Srsf5, Cyp2d9, Slc37a4, Serpina1b, Col18a1, Papss2,
C4b, Lamp1, Dgat2, Slc7a2, Cyp4a12a, Lpin1, Mknk2, Pah, LOC100048884, Eef2, Ldhd, Fgl1, Slc16a2, Rnf125, Ttpa, Tle5, Gm4076, Mat1a, Stard10, Mbl2, Serpind1, F12, Tat, Ambp, F2,
Slc2a2, Gpld1, Acadm, Cyp2c23, Clu, Hmgcs1, Sds, Tfr2, Igfbp4, Upb1, Inhca, Plin2, Hgfac, Cyp2a12, Ahsg, Tpi1, Nrn1, Pigr, Por, Maob, Gulo, Ctsz, Mug3-ps, Ces1f, Cp,
Iqgap2, Nherf1, Tecr, Mt1, Abcc2, Lgals9, Ftcd, Acad11, Serpinf1, Cyp4a14, Selenop, Cebpa, Glud1, F5, Slc38a3, Man2a1, Slc27a5, Prpf8, Fbp1, Bkgd, Agt, Ca3, Ephx2, Elovl5, Fth1,
Proc, Cyp2c54, Igfbp1, Apoe, Acadvl, Fn1, Serping1, Cyp2c50, Hadha, Sqstm1, Pzp2, Dhcr24, Itih4, G6pc1, Dbp, Slc6a13, Atp5f1a, Retsat, Cpt1a, Hspd1, Got2, Abcc3, Etnk2, Aqp9, Tmprss6,
Tcl1b3, Dmgdh, Hp, Atp5f1b, Abcb11, Man1a, Aox3, Srebf1, Apoa5, Cpn2, Acaa2, Ak3, Pfn1, Hpx, Acsl1, Tmbim6, Slc25a10, Fah, H2-L, Ceacam1, Scd1, C8a, Cyp2d26, Apob, Pnpo,
Pcx, C3, Tmem176b, Cyp27a1, Ubc, Vtn, Acaa1b, Errfi1, Dhcr7, Abcg5, Cyp2f2, E430024C06RIK, Alb, Uqcrc1, C1s1, Klkb1, Slc10a1, Reep6, Hpd, Serpinc1, Cyp2c37, Dpys, Cps1, Slc25a23, Mup7,
Fgb, Krt18, Hrg, Cdo1, Adh1, Mug1
